# Melanomas Treated Braf Inhibitor GSE161430 3

Organism: Mus musculus
Source: Enrichr library RNAseq Automatic GEO Signatures Mouse
Set type: genes differentially expressed between conditions of a GEO RNA-seq study

Up-regulated or higher (250):
Abhd8, Acsl6, Acvrl1, Adamts4, Agap2, Ahi1, Ankrd26, Apln, Apol9a, Apol9b, Arf5, Arhgap29, Arhgef5, Dok1, Ass1, Atg9b, Atosa, Atp6v1f, Bcap31, Bean1, Begain, Bet1, Bglap2, Bgn, Bid,
Bmerb1, Bms1, Bricd5, Bst2, Ca13, Cald1, Caprin2, Cbx3, Ccl11, Ccl4, Cct7, Cd276, Cd72, Cftr, Chchd4, Chd5, Chst2, Clca2, Clip2, Clstn3, Cmas, Col15a1, Col9a3, Copg2, Cpa2,
Csrp2, Cul1, Cxcl10, D630045J12Rik, Dcp2, Dctd, Ddx47, Dennd2a, Dglucy, Dll4, Elfn1, Endod1, Etnk1, Exoc4, Ext1, Ezh2, Fam234b, Fam3c, Farsb, Fkbp14, Fkbp4, Fsaf1, Gadd45a, Gars1, Gcat,
Gipc1, Gjb3, Gjc1, Gkn1, Gm13230, Gm15433, Gm7666, Gng11, Gpr149, Grid1, Gstm5, Gvin1, Has2, Herc6, Hes1, Hnrnpf, Homer3, Hoxa1, Hoxa3, Hoxa5, Htr5b, Ifi44, Ift122, Igfbp3, Igfbp5,
Ighm, Il33, Ildr2, Inava, Inhbb, Isl2, Isy1, Itga1, Itpr1, Kcne3, Kcnh2, Kdm5a, Klhl42, Lef1, Lgr6, Lipg, Lpcat3, Lrig1, Lsm3, Lsm8, Luzp1, Magi1, Marchf8, Lpcat4, Mcam,
Mcm2, Me2, Mecp2, Met, Mfap3l, Mindy4, Mkrn2, Mob1a, Mogs, Morc4, Pfn2, Mpzl1, Mrps33, Mrps35, Ms4a4d, Mycn, Naalad2, Ndufb2, Nes, Nid2, Notch4, Nppc, Nradd, Nrarp, Nrxn1,
Nt5c3, Ntn4, Opn3, Paip2b, Paqr8, Parp11, Pax6, Pbp2, Pcbp1, Pcdh12, Pcdha9, Pcyt1b, Pdgfb, Pdzd4, Pex5, Phc1, Phf14, Piezo2, Pik3cb, Pik3r3, Pla2g7, Plau, Plekha8, Plekhb1, Plpp3,
Plxdc1, Plxna1, Pole4, Polr1a, Pot1a, Ppfibp1, Prdm5, Prkg2, Prnd, Prss22, Psme1, Ptcd3, Pgf, Pyroxd1, Pyurf, Raf1, Ralgapa2, Rasal2, Rbm28, Rbsn, Rnf157, Rnf183, Rpia, Rpl32, Rtkn,
Ruvbl1, Samd14, Samd9l, Sh3gl3, Skap2, Slamf9, Slc39a10, Slc6a8, Smarcad1, Smg6, Smo, Smyd5, Snai2, Sox10, Spats2, Spr, Ssbp1, St7, Sting1, Suclg1, Suclg2, Syde1, Tada3, Tagln, Tarbp1,
Tax1bp3, Tgtp2, Thumpd3, Tmcc1, Tmem209, Tmem229b, Tmem47, Tmsb10, Tnfsf13b, Tnni3k, Tnr, Traf4, Trnt1, Trp53i11, Tspan9, Txnrd3, Usp18, Vash1, Zc3hc1, Zfp275, Zfp746, Zfp775, Zfp777, Zfp9, Znrf2

Down-regulated or lower (250):
2310030G06Rik, 3110070M22Rik, A4galt, Abca7, Adamts2, Adamts1, Adamtsl4, Adgrg2, Adgrg6, Agt, Ahr, Ak3, Akap13, Akr1c14, Aldh2, Alpk3, Ano5, Anpep, Anxa1, Aopep, Aox1, Aox3, Aplp2, Apobec2, Apol7c,
Arl4a, As3mt, Atg2a, Atp6v0d2, Bcl9l, Bend7, Bmp4, Brinp3, C1ql3, C2, Camk1d, Camk2d, Capn1, Cav1, Cavin3, Ccdc80, Ccn5, Ccs, Cd47, Cd55, Cdc42bpg, Cdc42ep2, Cdsn, Cep85, Chrdl1,
Chrnd, Chrng, Clip4, Clmp, Cobl, Cobll1, Col4a6, Col6a1, Cp, Cplx2, Cpne8, Cpt1a, Crybg3, Ctsg, Cux1, Cyp26b1, Cyth3, Dio2, Dmpk, Dnase1l1, Dnm1, Dpt, Dsc2, Dusp1, Echdc2,
Ecm1, Ecrg4, Ehd2, Eml3, Epb41, Ephb2, Etv1, Eva1b, Eva1c, Eya1, Fcrl6, Fgf10, Fmn1, Foxf2, Foxred2, Galns, Gas7, Gdpd2, Glud1, Gm10705, Gm16867, Gnao1, Gpnmb, Grik2, Gsn,
Gzmb, Gzmd, Gzme, Gzmf, Gzmg, Hdac7, Hjv, Hspb7, Htatip2, Hunk, Id1, Id2, Igfbp6, Il16, Il20ra, Il6ra, Ints6l, Itga10, Kank1, Kitl, Klf9, Klhl30, Klhl40, Krt12, Krt4,
Ldb1, Lgals3, Lgalsl, LHFP, Lmo7, Lmod3, Loxl4, Lratd1, Lrrc8d, Mamdc2, Mamstr, Man1c1, Map3k8, Map4k2, Mapkbp1, Mark2, Mb, Mcpt2, Mcpt4, Med12l, Mfsd11, Mid1, Mlh3, Mlph, Mmel1,
Mmp2, Mrgprf, Mterf4, Mturn, Mup11, Mustn1, Myf6, Myh3, Myh8, Myl1, Myl4, Mymk, Myog, Net1, Nfatc2, Nfatc4, Nfia, Niban1, Ninj1, Ntn1, P2ry10b, P3h2, P4ha3, Pam, Pax9,
Pcdhga3, Peli2, Per1, Per2, Pgbd5, Pid1, Pitpnm1, Plec, Plpp1, Popdc3, Ppp1r12b, Prcp, Prf1, Pter, Pmp22, Tns1, R3hcc1, Rab23, Rab3il1, Ralgps2, Rgs2, Rnh1, Rps27a-ps3, S100a10, S100a4,
Satb1, Scara3, Scara5, Serpinb8, Sfxn3, Sgcg, Sgms1, Sh3bgrl3, Sh3pxd2a, Shisa2, Slc37a2, Slc43a2, Slc45a3, Slc6a6, Sned1, Snta1, Sorbs3, Xdh, Sord, Sox12, Stard9, Stat5b, Stx5a, Sv2c, Syt12, Tcp11l2,
Tgm2, Thbs2, Timp2, Tmem100, Tmem121, Tmem164, Tmem182, Tmod4, Tmsb15a, Tpp1, Tpsg1, Trim54, Tspan5, Tspan7, Ttyh3, Ugt1a6a, Urod, Vcam1, Vim, Wdr72, Wnt5b, Xlr, Zdhhc16, Zfp422

Study: GSE161430
